TMEM45A
Homo sapiens, Harmonizome dataset LINCS L1000 CMAP CRISPR Knockout Consensus Signatures

transmembrane protein 45A.  (NCBI Entrez Gene Database, 55076)

Link: https://ncbi.nlm.nih.gov/gene/55076
Set type: gene perturbation
Association: gene-gene associations by differential expression of gene A following perturbation of gene B
Measurement: gene expression by L1000 assay

Increased expression (250):
GAPDH, TIMM22, SERPINB2, SIRT3, PAK1, ANXA1, SYNGR3, CRABP2, CYP4B1, SCGB1A1, RGCC, HACD3, EXOC5, AZIN1, LMAN1, SPRR1B, LGALS1, DAZAP2, CASP2, BAMBI, VSNL1, KRT5, CLNS1A, PUF60, PLEKHB1,
LAMP3, MRPS16, BCAT1, CSTA, CYP1A1, NUDT21, ANXA3, DAD1, HIPK3, ESRP1, CYC1, TSPAN7, GOLT1B, GSTP1, MYH10, RPL26, MED6, RPS5, SPOP, RAB4A, PSMB3, FABP5, TSPAN3, SLC16A1, CCL14,
C8orf33, S100B, SSR1, COMMD10, ATP5MJ, NSG1, LGALS13, ACTA2, PEX2, CNN3, MRPL13, ADORA2B, MED28, SPRR3, UBE2E3, PLPBP, NDUFV2, CHEK1, GGH, UQCRH, LAPTM4B, IFT57, ME2, SMAD4, RPRD1A,
GABPA, NDC1, B4GALT6, EEF1D, MYO1B, RPL36, GTF2I, MAL, LRRN3, USP7, LSM1, SST, CHCHD2, CGRRF1, TAF9B, MARCKS, STXBP6, LRRC17, ESD, MEIS1, MRPS28, SELL, COX7B, AHCYL2, CCN2,
DCTN4, MARCKSL1, MMP10, B3GNT2, HSBP1, GPR37, FGFBP1, RCN2, KLK11, TYR, TSPAN31, NARS2, SDHAF3, PCTP, PEG10, NDUFA7, SRSF1, RPL35, SPON1, CTNNB1, PTPRZ1, S100A6, TYRP1, PITX3, MRPL48,
CANX, SDHD, ATG12, FZD6, ACTB, RBBP4, RPS25, NREP, PSMA1, LYPLA1, CGGBP1, UCHL1, ERH, LYRM4, CTSG, GJA1, BTG3, STEAP1, MNAT1, EDNRB, UBA6, BANF1, RAB11FIP1, RDX, NDUFS1,
PRKRA, ACP6, TIMM9, SNHG32, ASCL1, SPRR1A, ARMCX2, MMP12, GLOD4, COX5B, ATG5, HIKESHI, SRPX, FAU, RPS17, ABI2, TREM1, SELENOW, MRPL49, UBE2NL, MOK, PRNP, ID1, HSPD1, BEX1,
ADAM10, ALDH5A1, ZMYND11, POPDC3, PAAF1, ATAD2, POLR2G, ANXA2P2, PRIM2, EIF2S3, PRDX6, RPS4Y1, TOM1L1, MAPK14, ATP5PD, GPM6B, IDE, OAS2, SKP1, IFITM1, IL1RN, METTL16, ATP5F1A, PREP, HBB,
REEP5, STT3A, KRT6A, GLUD2, HLA-F-AS1, OAT, TANK, CD1A, UQCRC2, UBB, ALCAM, GPATCH8, CFD, E2F5, SNX11, IL10RB, NUDT2, DLX2, F2RL1, LYRM2, SPINK5, KIF18A, STC2, TOX, MRPS7,
AZU1, SPARC, UBE2B, HEY1, AQP4, S1PR1, NRIP3, HNRNPC, TMOD3, MBOAT2, PIGC, MRPL35, RPL29, EML4, CD59, IL1RAP, UXT, NDUFS4, SPTBN1, ACOT7, YWHAZ, ATP5MC2, SLC39A4, CNIH1, ANKRD46

Decreased expression (250):
AMDHD2, RBPMS, PDZK1IP1, PLAAT3, AMIGO2, LIMCH1, SLC38A1, RGS5, PDE10A, SEMA3C, SCGB1D2, REEP1, SCGB2A2, AKAP12, MGLL, DEGS1, MMP7, AZGP1, SLC3A1, NNMT, HSPB8, NELL2, PLXNB2, SFRP1, PRUNE2,
SULT1C2, ZDHHC6, PRKACB, NVL, KRT7, TGM2, PROM1, RND3, MAF, HOXC6, PLIN2, EEF1A2, DAB2, CFB, SLC24A3, LAMB1, CRYAB, CRISP3, RETREG1, VNN1, MGP, GUCY1A1, PDLIM3, DKFZP586I1420, LAMA5,
PTGDS, PDZK1, SPON2, S100P, LTF, DNAJC12, TOX3, ENPEP, ANXA4, KCND3, DUSP5, C3, TSPAN12, VCAM1, JCHAIN, GNG12, MAN1C1, SLC1A1, DGKZ, RBM34, H1-2, TFPI2, CP, KMO, APMAP,
OSBPL10, PPP1R1A, TRAF5, G6PD, PTK2, CDC20, SERPINA1, LUM, ADIRF, ZBTB20, MET, SLC29A1, MITF, OGDH, BIN1, TSPAN13, PLEKHA5, UCP2, PDE1A, GNA11, INTS1, C1R, CHRDL1, PFKFB3, EHHADH,
APOL1, JUP, CTBP2, ACTN4, MAP7, CXCL9, IGFBP4, ARNT2, ACSL1, IGF1, ZNF91, ADGRG2, SORBS2, CLGN, CHST15, SMARCA2, FGF13, SETBP1, ZNF83, DSE, PLAAT4, NUCB1, RTN2, VPS13C, BICC1,
MICAL1, CXCL14, GBP2, KANK1, SLC20A1, SGK1, ABCC5, HAMP, FRZB, CDCP1, COL14A1, AIM2, EPS8, TBC1D9, ASS1, GZMA, PKM, RCAN2, CENPU, TLN1, VPS37B, CEP350, RTN1, SAMSN1, CTSA,
UBE2S, TENT5C, JMJD6, SYNE1, CFH, TM9SF3, PKN1, GAREM1, KRT8, GPX3, PBX1, GALNT7, ANKRD10, STK38, GRB7, GULP1, RAMP1, MICALL2, SOWAHC, DST, PLA2G7, IGF2R, PLN, LAMB2, SOD2,
TPD52L1, ADAMDEC1, MXRA5, TUBA4A, DES, CRAT, MVP, ANGPTL4, KCNAB1, OSBPL3, FILIP1L, SOX9, SORBS1, TMEM176B, GREM1, PXDC1, BCAP31, ERBB2, RAB8A, ACTN1, CDC34, MAST4, TACC2, CCL19, SEPTIN10,
PMP22, DNAJC1, ENPP1, MYRF, FGL2, BABAM1, MED15, CAPN15, TFRC, TES, CA12, C2, RAP2A, NBEAL2, DAPK1, CAMP, NAV2, CCDC86, DYNLL1, SLCO4A1, NECTIN2, GADD45A, PDZRN3, FIS1, PXN,
CITED2, ACKR3, CACNA1D, DDX39A, ADGRF5, C2CD2, ANO10, TFF1, ABCC4, TUBGCP2, TNNI2, PDLIM5, SLC7A5, ZC3H12A, RAP1GAP2, IL6, RAB29, FABP6, ZNF544, PDGFRA, MYBL1, NFASC, FAM13A, PARP12, RBM47
